MGS475 Human male age84y vast lat post 4h resistance training v pre training GSE28422
Homo sapiens, Enrichr library SysMyo Muscle Gene Sets

Study: GSE28422
Set type: genes differentially expressed in disease samples or models against controls
Resource: http://sys-myo.rhcloud.com/

Up-regulated or higher (167):
AAK1, ABCA5, ABCB4, ABCE1, ABHD2, ABHD4, ABRA, AGO2, AKIRIN2, ALPK3, AMD1, ARFGAP2, ARHGAP17, ASAH1, ASB2, ASB5, ATF3, ATOH8, ATP6V1C1, B3GNT5, BHLHE40, C2orf69, CD180, CEMIP2, CHD2,
CHMP4B, CHST15, CHST3, COA7, CORO1C, CPEB4, CRY1, CTH, CYP2U1, DDIT3, DGKD, DIAPH1, DUSP4, DYNLT1, EEIG1, EIF2AK3, ENAH, EPS15L1, ERO1A, ETS2, EYA4, FAM110B, FBXO3, FCN3, FEM1B,
FGD5, FHIP1A, FILIP1, FJX1, FNIP2, GABARAPL1, GANC, GNPDA1, GPAT3, GPR157, GSDME, HBEGF, HMOX1, HSPB8, IBA57, IFRD1, IL6R, IMPDH1, IRS2, ITPRIPL1, JMY, JUNB, KCNQ4, KIAA0232, KLF3,
KLHL29, LARGE-AS1, LARP4, LATS2, LONRF3, LRRC2, MAFF, MAP3K14, MBP, MFGE8, NABP1, NANP, NAP1L5, NEDD4, NFIL3, NR4A1, NR4A3, NUFIP2, OSBPL8, PCNT, PDE4D, PDK4, PERM1, PIM1, PLIN2,
PLK2, PMP22, PPARGC1A, PPP1R27, PPP1R3C, PPRC1, PPTC7, PRKAG2, PTPN3, RAB15, RAD9B, RBM20, RELT, RETREG1, RFWD3, RHEB, RICTOR, RNF115, RNMT, RP11-876N24.4, RP13-270P17.3, RRAD, RRAGC, RRS1, SCAF8,
SDC4, SIRT1, SLC16A1-AS1, SLC16A10, SLC16A6, SLC19A2, SLC25A30, SLC9B2, SNN, SOCS7, SPAG9, STAM, STOM, STX3, SYNJ2, TANGO2, TBC1D15, THBD, TIAM2, TNFRSF12A, TP53INP2, TP63, TRIM38, TRPM7, TTTY15,
TXLNA, UBR5, UBR5-DT, UCP3, USP2, USP28, VEGFA, VGLL2, WDFY1, WIPF3, XIRP1, ZBTB10, ZBTB43, ZCCHC2, ZNF280C, ZNF385B, ZRANB1
